LJP009 A549 24H-XMD-892-10
Homo sapiens, Enrichr library LINCS L1000 Chem Pert

Set type: genes differentially expressed after treatment with a drug or compound
Resource: https://clue.io/

Up-regulated or higher (31):
ADI1, ARG2, ASS1, ATP1B3, BRD4, CA2, CCDC85B, CDKN2A, EZR, GADD45B, H1-2, H2AC25, H2AC6, H2BC12, H2BC4, H2BC5, H3C10, IGHM, IMPDH2, KDM3A, KRT13, LAMP3, OAT, PABPC4, PEG3,
POLG2, PRR7, S100A2, SLC6A8, TACSTD2, TFRC

Down-regulated or lower (47):
AGR2, APOD, C5, CCL2, COL4A2, CYP1B1, DCLK1, DHRS3, DUSP6, EDN1, EMP3, FGB, FRZB, GLRX, GPR171, HMGCS1, HOXB2, ICAM3, IGFBP3, IKBKE, IL32, IRS1, ITGB5, LGR4, LMCD1,
MAL, MYO10, NIBAN1, NMI, OLFML3, PAIP1, POLE2, PTGS2, RAP1GAP, RDX, RPL38, SERPINA1, SLC27A2, SNAP25, ST3GAL5, SUB1, TFPI, TFPI2, TM4SF4, TNFAIP6, TRAF3IP3, VCAN
